# CPC006 PC3 6H-16beta-bromoandrosterone-11.1

Organism: Homo sapiens
Source: Enrichr library LINCS L1000 Chem Pert
Set type: genes differentially expressed after treatment with a drug or compound
Resource: https://clue.io/

Up-regulated or higher (15):
ALDOB, BAD, CAPG, CHERP, DICER1, ENDOU, GNA11, HSP90B1, IFNA2, KBTBD11, MAU2, NPHP4, POLD4, PTK2B, ZNF586

Down-regulated or lower (18):
- ALDH7A1 (aldehyde dehydrogenase 7 family member A1)
- ASAP3 (ArfGAP with SH3 domain, ankyrin repeat and PH domain 3)
- ATF1 (activating transcription factor 1)
- ATF4 (activating transcription factor 4)
- ATP2B1 (ATPase plasma membrane Ca2+ transporting 1)
- BZW1 (basic leucine zipper and W2 domains 1)
- CHCHD7 (coiled-coil-helix-coiled-coil-helix domain containing 7)
- CTNNA1 (catenin alpha 1)
- ERVMER34-1 (endogenous retrovirus group MER34 member 1, envelope)
- HNRNPH3 (heterogeneous nuclear ribonucleoprotein H3)
- JPT2 (Jupiter microtubule associated homolog 2)
- NOS3 (nitric oxide synthase 3)
- P2RY2 (purinergic receptor P2Y2)
- PREPL (prolyl endopeptidase like)
- PTPRF (protein tyrosine phosphatase receptor type F)
- RB1 (RB transcriptional corepressor 1)
- TALDO1 (transaldolase 1)
- TANC2 (tetratricopeptide repeat, ankyrin repeat and coiled-coil containing 2)
